Organism: Homo sapiens
Source: Harmonizome dataset CMAP Signatures of Differentially Expressed Genes for Small Molecules
Set type: small molecule perturbation
Association: gene-small molecule associations by differential expression of gene following small molecule perturbation
Measurement: gene expression by microarray

Increased expression (98):
- ARL2BP (ARF like GTPase 2 binding protein)
- CACTIN (cactin, spliceosome C complex subunit)
- SMYD2 (SET and MYND domain containing 2)
- MX2 (MX dynamin like GTPase 2)
- MEGF9 (multiple EGF like domains 9)
- MXD4 (MAX dimerization protein 4)
- B4GALT1 (beta-1,4-galactosyltransferase 1)
- LDB1 (LIM domain binding 1)
- TESK1 (testis associated actin remodelling kinase 1)
- ARFRP1 (ARF related protein 1)
- ATP11A (ATPase phospholipid transporting 11A)
- IFT56 (intraflagellar transport 56)
- B9D2 (B9 domain containing 2)
- RARA (retinoic acid receptor alpha)
- LILRA1 (leukocyte immunoglobulin like receptor A1)
- VARS1 (valyl-tRNA synthetase 1)
- SHOX2 (SHOX homeobox 2)
- CYB561 (cytochrome b561)
- MZT2B (mitotic spindle organizing protein 2B)
- RASA3 (RAS p21 protein activator 3)
- SCARB1 (scavenger receptor class B member 1)
- MLH3 (mutL homolog 3)
- RPL10 (ribosomal protein L10)
- ACP6 (acid phosphatase 6, lysophosphatidic)
- FXYD3 (FXYD domain containing ion transport regulator 3)
- ZNF747 (zinc finger protein 747)
- INPP4B (inositol polyphosphate-4-phosphatase type II B)
- RPS3A (ribosomal protein S3A)
- PEX10 (peroxisomal biogenesis factor 10)
- CTSZ (cathepsin Z)
- QTRT1 (queuine tRNA-ribosyltransferase catalytic subunit 1)
- GALK1 (galactokinase 1)
- FPR2 (formyl peptide receptor 2)
- SPATA2 (spermatogenesis associated 2)
- OBSL1 (obscurin like cytoskeletal adaptor 1)
- PADI4 (peptidyl arginine deiminase 4)
- AGPAT4 (1-acylglycerol-3-phosphate O-acyltransferase 4)
- MREG (melanoregulin)
- SULT1A2 (sulfotransferase family 1A member 2)
- TRAF1 (TNF receptor associated factor 1)
- PPIL2 (peptidylprolyl isomerase like 2)
- CENPA (centromere protein A)
- IDH3G (isocitrate dehydrogenase (NAD(+)) 3 non-catalytic subunit gamma)
- DCTN1 (dynactin subunit 1)
- ARL4D (ARF like GTPase 4D)
- TPM2 (tropomyosin 2)
- ZBTB25 (zinc finger and BTB domain containing 25)
- KAT6B (lysine acetyltransferase 6B)
- CLEC16A (C-type lectin domain containing 16A)
- TIMP2 (TIMP metallopeptidase inhibitor 2)
- IL2 (interleukin 2)
- USP7 (ubiquitin specific peptidase 7)
- BMP6 (bone morphogenetic protein 6)
- SPIDR (scaffold protein involved in DNA repair)
- CHPF (chondroitin polymerizing factor)
- AK1 (adenylate kinase 1)
- PDGFB (platelet derived growth factor subunit B)
- ROCK2 (Rho associated coiled-coil containing protein kinase 2)
- CRELD1 (CRELD disulfide isomerase 1)
- TECPR2 (tectonin beta-propeller repeat containing 2)
- SIPA1L3 (signal induced proliferation associated 1 like 3)
- ODAD2 (outer dynein arm docking complex subunit 2)
- B4GALT4 (beta-1,4-galactosyltransferase 4)
- AGRN (agrin)
- L3MBTL1 (L3MBTL histone methyl-lysine binding protein 1)
- CASP4 (caspase 4)
- GNG7 (G protein subunit gamma 7)
- RPS6KA6 (ribosomal protein S6 kinase A6)
- ZNF32 (zinc finger protein 32)
- PLSCR3 (phospholipid scramblase 3)
- TRNAU1AP (tRNA selenocysteine 1 associated protein 1)
- RELN (reelin)
- KCTD2 (potassium channel tetramerization domain containing 2)
- SRR (serine racemase)
- CEP290 (centrosomal protein 290)
- CPT1A (carnitine palmitoyltransferase 1A)
- VILL (villin like)
- ETAA1 (ETAA1 activator of ATR kinase)
- WASL (WASP like actin nucleation promoting factor)
- MED25 (mediator complex subunit 25)
- SIGLEC15 (sialic acid binding Ig like lectin 15)
- EXD3 (exonuclease 3'-5' domain containing 3)
- LPAR1 (lysophosphatidic acid receptor 1)
- FAAP100 (FA core complex associated protein 100)
- MIR22HG (MIR22 host gene)
- ASPSCR1 (ASPSCR1 tether for SLC2A4, UBX domain containing)
- PPP2R3A (protein phosphatase 2 regulatory subunit B''alpha)
- NOP16 (NOP16 nucleolar protein)
- COLQ (collagen like tail subunit of asymmetric acetylcholinesterase)
- PPP1R13L (protein phosphatase 1 regulatory subunit 13 like)
- MPZL1 (myelin protein zero like 1)
- C11orf68 (chromosome 11 open reading frame 68)
- AGPAT3 (1-acylglycerol-3-phosphate O-acyltransferase 3)
- NR2F6 (nuclear receptor subfamily 2 group F member 6)
- RABGAP1 (RAB GTPase activating protein 1)
- GCAT (glycine C-acetyltransferase)
- PPARD (peroxisome proliferator activated receptor delta)
- NCKIPSD (NCK interacting protein with SH3 domain)

Decreased expression (98):
- AAAS (aladin WD repeat nucleoporin)
- ABHD18 (abhydrolase domain containing 18)
- ACTR8 (actin related protein 8)
- ACVR2B (activin A receptor type 2B)
- ADAM10 (ADAM metallopeptidase domain 10)
- ANKFY1 (ankyrin repeat and FYVE domain containing 1)
- ANKRD40 (ankyrin repeat domain 40)
- AP5S1 (adaptor related protein complex 5 subunit sigma 1)
- BATF (basic leucine zipper ATF-like transcription factor)
- BTBD3 (BTB domain containing 3)
- CA5BP1 (carbonic anhydrase 5B pseudogene 1)
- CCDC6 (coiled-coil domain containing 6)
- CD82 (CD82 molecule)
- CDK3 (cyclin dependent kinase 3)
- CDK9 (cyclin dependent kinase 9)
- CEP97 (centrosomal protein 97)
- CIAO3 (cytosolic iron-sulfur assembly component 3)
- CILK1 (ciliogenesis associated kinase 1)
- CLN6 (CLN6 transmembrane ER protein)
- CLTCL1 (clathrin heavy chain like 1)
- CNN2 (calponin 2)
- CRNKL1 (crooked neck pre-mRNA splicing factor 1)
- CYP2R1 (cytochrome P450 family 2 subfamily R member 1)
- DHX35 (DEAH-box helicase 35)
- DHX8 (DEAH-box helicase 8)
- DIXDC1 (DIX domain containing 1)
- DNMT3B (DNA methyltransferase 3 beta)
- DPH2 (diphthamide biosynthesis 2)
- DTX4 (deltex E3 ubiquitin ligase 4)
- ECI2 (enoyl-CoA delta isomerase 2)
- EHBP1L1 (EH domain binding protein 1 like 1)
- ERN2 (endoplasmic reticulum to nucleus signaling 2)
- EXOC2 (exocyst complex component 2)
- EXOC5 (exocyst complex component 5)
- FAM86B1 (family with sequence similarity 86 member B1 (gene/pseudogene))
- FLCN (folliculin)
- GALT (galactose-1-phosphate uridylyltransferase)
- GATC (glutamyl-tRNA amidotransferase subunit C)
- GDI1 (GDP dissociation inhibitor 1)
- GTF2F2 (general transcription factor IIF subunit 2)
- GUSBP3 (GUSB pseudogene 3)
- HCFC2 (host cell factor C2)
- HIKESHI (heat shock protein nuclear import factor hikeshi)
- IFT46 (intraflagellar transport 46)
- IGSF6 (immunoglobulin superfamily member 6)
- INF2 (inverted formin 2)
- KDM5C (lysine demethylase 5C)
- KDM7A (lysine demethylase 7A)
- LHFPL6 (LHFPL tetraspan subfamily member 6)
- LIMD2 (LIM domain containing 2)
- LPAR4 (lysophosphatidic acid receptor 4)
- MAPK3 (mitogen-activated protein kinase 3)
- NABP2 (nucleic acid binding protein 2)
- NAT9 (N-acetyltransferase 9)
- NBEAL2 (neurobeachin like 2)
- NMB (neuromedin B)
- NUBP2 (NUBP iron-sulfur cluster assembly factor 2, cytosolic)
- NUBPL (NUBP iron-sulfur cluster assembly factor, mitochondrial)
- OSGEPL1 (O-sialoglycoprotein endopeptidase like 1)
- PAQR4 (progestin and adipoQ receptor family member 4)
- PARG (poly(ADP-ribose) glycohydrolase)
- PIM2 (Pim-2 proto-oncogene, serine/threonine kinase)
- PINK1 (PTEN induced kinase 1)
- PITPNM1 (phosphatidylinositol transfer protein membrane associated 1)
- PLA2G15 (phospholipase A2 group XV)
- POMGNT1 (protein O-linked mannose N-acetylglucosaminyltransferase 1 (beta 1,2-))
- PRRG4 (proline rich and Gla domain 4)
- PTDSS2 (phosphatidylserine synthase 2)
- PTPN9 (protein tyrosine phosphatase non-receptor type 9)
- RAB23 (RAB23, member RAS oncogene family)
- RNF31 (ring finger protein 31)
- SAMD9 (sterile alpha motif domain containing 9)
- SCD5 (stearoyl-CoA desaturase 5)
- SCYL2 (SCY1 like pseudokinase 2)
- SDF2L1 (stromal cell derived factor 2 like 1)
- SHPK (sedoheptulokinase)
- SLC10A3 (solute carrier family 10 member 3)
- SLC25A22 (solute carrier family 25 member 22)
- SLC38A6 (solute carrier family 38 member 6)
- SPI1 (Spi-1 proto-oncogene)
- SPIN1 (spindlin 1)
- SPOUT1 (SPOUT domain containing methyltransferase 1)
- TBC1D17 (TBC1 domain family member 17)
- TET3 (tet methylcytosine dioxygenase 3)
- TLR4 (toll like receptor 4)
- TMEM184B (transmembrane protein 184B)
- TRAPPC13 (trafficking protein particle complex subunit 13)
- TRIM25 (tripartite motif containing 25)
- TRMU (tRNA mitochondrial 2-thiouridylase)
- TUBA3C (tubulin alpha 3c)
- UBE2L6 (ubiquitin conjugating enzyme E2 L6)
- WDR5B (WD repeat domain 5B)
- ZBTB6 (zinc finger and BTB domain containing 6)
- ZMAT3 (zinc finger matrin-type 3)
- ZNF141 (zinc finger protein 141)
- ZNF551 (zinc finger protein 551)
- ZNF665 (zinc finger protein 665)
- ZSCAN16 (zinc finger and SCAN domain containing 16)

Set: cyanocobalamin-1315
